# PRKAA1

Organism: Homo sapiens
Source: Harmonizome dataset LINCS L1000 CMAP CRISPR Knockout Consensus Signatures
Set type: gene perturbation
Association: gene-gene associations by differential expression of gene A following perturbation of gene B
Measurement: gene expression by L1000 assay

protein kinase, AMP-activated, alpha 1 catalytic subunit. The protein encoded by this gene belongs to the ser/thr protein kinase family. It is the catalytic subunit of the 5'-prime-AMP-activated protein kinase (AMPK). AMPK is a cellular energy sensor conserved in all eukaryotic cells. The kinase activity of AMPK is activated by the stimuli that increase the cellular AMP/ATP ratio. AMPK regulates the activities of a number of key metabolic enzymes through phosphorylation. It protects cells from stresses that cause ATP depletion by switching off ATP-consuming biosynthetic pathways. Alternatively spliced transcript variants encoding distinct isoforms have been observed. [provided by RefSeq, Jul 2008] (NCBI Entrez Gene Database, 5562)

Increased expression (250):
TCN1, S100P, AKAP8, S100A8, TFF1, SYT1, GOLGA8A, INSR, CFD, CXCL1, PTCH1, CCND1, ELANE, TXLNA, HNRNPA1, PLCB1, HOXC6, NOLC1, ASAP2, ZNF318, MSLN, SFRP1, PNISR, CASP2, MNDA,
DDR2, ROBO1, PNN, PABPC4, EHD3, ANXA1, SLC12A2, KMT2A, PRKCA, PRAME, RGS5, AKAP12, CNN1, MKI67, FUBP1, TYMS, TGM2, FHL1, SERPINA1, ZFP36L2, CSTA, HBB, EIF6, NR2F2, HSPB1,
TGFA, NME4, NELL2, RREB1, RNASE2, PLN, SVIL, AFF1, ARGLU1, OLFM4, MECOM, NPIPB3, PRKDC, EIF2S3, FLNA, EPRS1, VCP, GOLGA8H, AHCY, PAN2, ADGRL2, MYH11, BCR, NUCLEOLIN, AZU1,
GNAS, FOSB, EPCAM, CALB1, KIF23, CHGB, PRPF8, SOX17, SPRR3, VPS13C, TPM2, ANGPT2, CD93, ZFC3H1, UCP2, PLCB4, HNRNPA3, NID1, RARRES1, WDR6, RASA4, SNRNP200, LAMB1, ADAMTS1, OSBPL10,
EIF4B, TMX4, CEACAM5, POLR3E, UCKL1, STC1, MKNK2, COG7, CRABP2, ASAP1, CPT1A, LCN2, CHD7, CLEC11A, MYOF, NCOA6, IRS2, C7, TFDP1, DNMT1, MCM2, PKD1P1, TGFBR2, MSANTD2, UPF3A,
HOXB7, LUC7L3, RSRP1, RBM39, LGR5, CAV2, ZNF652, NKTR, LARP1, PLXNA1, DNAJC10, GSTK1, OPHN1, TARBP1, FNBP4, PNMA8A, ZMYND8, PRTN3, SRSF4, ISYNA1, HSPH1, NPIPA1, CHD4, ELP1, CSF3R,
MYO5C, TACC2, NT5E, DZIP1, LIPG, S100A9, NOP56, SYNM, POU4F1, IARS2, CDH2, BCLAF1, TACSTD2, MFAP5, EIF5A, TM9SF3, MPO, SCD5, HOXB6, THSD7A, CELSR2, ZCCHC14, UNC13B, RABEP2, VPS28,
DMXL2, ZC3HAV1, HNRNPH1, ADCY9, CCNG1, MUC16, ECPAS, ARID1A, KLK10, TMEFF1, FAM111A, GAD1, NINL, SORL1, DHX30, CARD10, XPO6, MID1, TRIM22, ISL1, DGLUCY, TBC1D8, IMPDH1, SART1, CXCR4,
PAX5, HSPD1, ZNF512B, ITGA4, SLC6A14, PLK1, NASP, PAK1, PAPPA, GAB2, DDB2, PKP4, PDXDC1, PCDH9, CSAD, KRT13, GALNT11, FCN1, SLC5A6, BAZ2B, ZW10, ABCC5, CIAPIN1, GMPS, FADS1,
HNRNPM, SACS, HDAC4, CANX, TRIP13, ZNF423, UBR5, FANCI, HERC2, SYNE2, IQCK, MAGED1, ESR1, CAD, TRAPPC12, PRRC2C, JAK1, RAG1, SLC16A5, PDE4B, MTR, LMO2, RRS1, S100A12, TBL1XR1

Decreased expression (250):
HOPX, HERPUD1, CD9, CHI3L1, CHIC2, ADO, TIMM22, CXCL13, CD52, CYB5A, RNASE1, EGR2, SPINK2, EVI2A, SAMSN1, JCHAIN, GPNMB, TMSB15A, GSTM3, ATP6V1D, CD59, CXCL10, LY96, CPM, PECR,
DEPP1, LSP1, TAGLN2, TMEM14B, SSBP2, RPA3, BET1, MT1E, LPAR1, SERPINI1, CD69, RRAGA, PLA2G2A, VCAM1, FTH1, CEL, PRDX4, GPX3, FABP7, HPGD, BEX3, SMPDL3A, SKP1, TMEM126B, FABP5,
NINJ2, CAPG, HTRA1, SAR1B, COX7A2, GSTA4, H1-2, AGT, COA3, PLD3, IMPA2, MREG, LCP1, CADM1, LAPTM4B, TMEM165, SMYD3, PSMD10, CHI3L2, IFIT1, HPGDS, SPTSSA, DNAJB9, KRT1, FST,
AMH, CYB5R1, TMEM14A, RNF5, TCEAL9, FAM30A, HILPDA, H2AC6, SFRP4, MT1F, ACP5, CNN3, KRT10, ATF3, APOBEC3B, MMP1, CCRL2, HNMT, TXNDC9, LDHA, CALML3, LUM, CXCL9, SFN, PRDX6,
CLEC7A, BSG, GLRX2, CHKB, RSAD2, CHRNA1, AK4, LRRC15, LRRC17, SDC4, CCNG2, MAP7, MPC2, COXFA4, SELENOW, CREBL2, RBX1, SFTPA2, CEP15, PCSK6, CRIPT, GGH, C1QA, TPST2, RGL1,
NSL1, ITGAE, MFAP2, FN1, MICAL2, NUPR1, NPC2, CD48, NRBF2, CNPY3, SH3BGR, MBL2, CLEC2B, ACOT13, IFITM1, GCG, FPR3, ITM2A, IFI44L, CXCL11, LYPLA1, TDO2, PPIC, RAB9A, MRPL13,
GMFB, ELN, FAM162A, PDCD10, TAX1BP3, MYL5, RCHY1, CA12, LST1, TFPI, PCK1, SLN, GOLT1B, MCUR1, CLEC3B, NDFIP1, GABARAPL2, CD86, ABCA8, MAN2A1, KCNS3, DNAJA3, PSMA6, LMBRD1, IDO1,
PKM, IL32, ISG15, TMEM158, SLC26A3, C4BPA, FMO5, ENO1, RALA, DNAJB2, MT3, FBXO11, TMEM59, ALOX5AP, DUSP11, POLB, MB, KLHDC3, GUK1, SIRT3, SKAP2, SOWAHC, CLU, CRIP2, SCRG1,
LGALS3, SPARCL1, MED7, MOSPD1, APOD, LDOC1, DAB2, PEA15, CAPZA2, SDC2, MT1M, GNAO1, NDUFB6, SLC25A16, PLS3, TUFT1, QDPR, VPS72, LYRM4, SPON2, VSIG4, CXCL14, COMMD10, CGRRF1, ACTR10,
CHMP5, ADK, CLGN, ENPP1, SFTPD, SUMO1, NXT2, AQP4, NIBAN1, EXOC7, ARMCX6, TSKU, MS4A12, CMAHP, RARRES2, GFAP, TNFSF10, CTH, PRKAR2B, SNX3, AQP8, ARPC5, COL3A1, TEFM, TFAP2A

Link: https://ncbi.nlm.nih.gov/gene/5562
